Organism: Mus musculus
Source: Enrichr library RNAseq Automatic GEO Signatures Mouse
Set type: genes differentially expressed between conditions of a GEO RNA-seq study

Up-regulated or higher (250):
5031439G07Rik, Acot13, Acsl3, Actr3, Aff4, AI607873, Aldoc, Angptl2, Ankrd37, Antxr2, Apbb2, Apobec1, Arhgap22, Arhgdib, Atf6, Atp1b1, Atp6v0a1, Atp6v0b, Atp6v0d1, Atp6v1a, Atp6v1b2, Atp6v1c1, Atp6v1d, Atp6v1e1, Atp6v1g1,
Atp6v1h, Atrn, Avpr1a, B4galt5, BC022687, Bcl2l1, Bdh1, Bhlhb9, Bhlhe40, Bnip3, Bod1, Ca8, Ccl2, Cd63, Cdh13, Cds2, Cers6, Cgnl1, Chchd10, Clec1a, Clec2h, Clic5, Cln8, Cmtm4, Cndp2,
Cobll1, Cpe, Crct1, Cst3, Cst6, Cstb, Ctsa, Ctsb, Ctsk, Cxcl12, Ahrr, Cyp51, Daam2, Dcbld2, Ddit3, Dnaaf9, Dock5, Dock8, Dot1l, Dpp7, Dusp3, Dusp4, Eif2ak4, Emp2, Enc1,
Epha4, Eps8, Ero1a, F2r, Fabp3, Fam162a, Fam50a, Fbxo32, Fdft1, Fdps, Fnip2, Fosl1, Foxl1, Gadd45a, Galc, Gdpd1, Get3, Gfod1, Gfra1, Gla, Gnpda1, Golga4, Got1, Gpnmb, Gpr176,
Grem1, Gxylt2, Gyg1, Havcr2, Higd1a, Hk2, Hmga1b, Hmga2, Hmgcr, Hmox1, Hsd17b7, Hspb7, Ifit3, Igf2bp2, Igf2r, Il1rl1, Impact, Insig1, Itgb7, Jam2, Kcnj15, Kif1a, Klhl30, Krt18, Layn,
Lgals3, Lipa, Lipg, Litaf, Lpin1, Lrig1, Lss, Maoa, Map4k4, Mfsd1, Mfsd11, Mgp, Mindy2, Mlx, Mmp10, Mmp13, Mmp3, Mrps6, Msmo1, Mt1, Mt2, Mtus2, Mvd, Mylk2, Myo10,
Myo1e, Myo1d, Napa, Neu1, Nfe2l1, Nkd2, Nlrc3, Npc1, Nrp2, Nsdhl, Nxph3, Pakap, Parvb, Pawr, Pbx1, Pde2a, Pde3a, Phactr1, Phgdh, Pik3r5, Pip4k2c, Pip5k1b, Plekho1, Plin2, Plin4,
Pmvk, Ppm1h, Prlr, Psmd8, Pvr, Rab31, Rab3b, Ranbp9, Rasa3, Rbm47, Rdh11, Renbp, Ret, Retreg1, Rgs3, Cck, Rnf150, Rnh1, Rragd, Sc5d, Serpine1, Aig1, Sgpl1, Spp1, Sh2d6,
Slc16a3, Slc20a1, Slc20a2, Slc25a37, Slc25a44, Slc2a1, Slc2a6, Slc5a3, Slc6a17, Slc6a8, Smcr8, Smoc2, Soat1, Acat2, Xdh, Sord, Spg21, Sqstm1, Srgap1, Stc2, Steap3, Stk38l, Stom, Swap70, Syde2, Syngr1,
Tatdn2, Tbc1d9, Tgif1, Tmeff1, Tmem144, Tmem200a, Tnc, Tnfaip2, Tnfrsf10b, Tnfrsf12a, Tnfrsf23, Tom1, Tpi1, Trib2, Trp53inp2, Uaca, Uap1l1, Usp54, Vps33a, Washc2, Wfdc1, Zfand2a, Zfp697, Zfyve26

Down-regulated or lower (250):
Ccdc34, Palld, Ebf2, Cavin3, Sack1d, Pid1, Nrk, Cd55, Marcks, Tcta, Eeig2, Arhgap28, Spta1, Lox, Eln, Has2, Dek, Osr2, Tcaf2, Gjb5, Gab1, Lama4, Scx, Igf1, Fstl1,
Jag1, Id4, Mybl2, Cilp, Ebf3, Svil, Ptn, Abca1, Robo2, Kitl, Ncam1, Ptx3, Prim1, Tcf7l1, Klf2, Hacd4, Reck, Ehbp1, Slc44a1, Pxdn, Gulp1, Man1a, Agtr1a, Ror1, Tmem165,
Rap2a, Loxl2, Spry1, Fbn1, Synpo2, Cntln, Hmgb2, Angptl7, Rab32, Susd2, Ackr3, Ssbp3, Vdr, Sertad4, Adamtsl1, Comp, Fgf18, Col12a1, Sned1, Ccne2, Plxdc2, Sema3d, Smpd3, Chd9, Dcn,
Zfp521, Fam234b, Sec16b, Col11a1, Lgr4, Cdc42ep3, B3galnt1, Alcam, Tmem63a, Col1a1, Ntn1, Il4ra, Negr1, Il6st, Col6a3, H3f3b, Hmcn1, Lrig3, Plagl1, Sorcs2, Trabd2b, Arsj, Papss1, Per2, Tnmd,
Zfp354c, Pcdh18, Cldn1, Aff3, Nhsl1, Fkbp10, Pdgfra, Col6a2, Sesn3, Rspo3, Pwwp3b, Vegfd, Nrp1, Serpinb1a, Col8a2, Dkk2, Adamts5, Adamts1, Cited2, Epha1, Ankrd44, Cd248, Chst2, Dtl, Cdon, Wnt2,
Mcm6, Abca9, Hs6st2, Ccna2, Rnd3, Qtgal, Dnmt1, Itih5, Sema3c, Txnip, Rhob, Pi16, Plce1, Olfml2a, Pclaf, Peg10, Nid2, Fgf5, Maged2, Mcm5, Syt13, P3h4, Unc5c, Fam131b, Fat4,
Adcy5, Heg1, Wnt5a, E2f8, Plcb1, Aoc3, Ptch1, Hgf, Tsc22d3, Csgalnact1, Cyp26b1, Cavin2, Gas7, Arf2, Bicc1, Tek, Pbk, Col5a1, Ebf1, Dner, Pycr1, Fscn1, Glis2, Pde9a, Prss35,
Racgap1, Gjb3, 2610008E11Rik, Col1a2, Samd5, Gm8113, E2f7, Plau, Glud1, Ogn, Rnf145, Prag1, Metrnl, Fmod, Adamts8, Wnt10b, Vcam1, Maml2, Gas1, Snx18, Adh1, Plpp3, Tpst1, Grin3a, Zfp36l2,
Fzd1, Gpc4, Adgrd1, Uhrf1, Cdc42ep2, Tesk2, Gas2, Erfe, Dsel, Hpgd, Atp2b4, Gprin3, Scara5, Col14a1, Col6a1, Abca6, Clec3b, Fignl1, Sh2d4a, Hjurp, Gpc6, Arhgap20, Rtn4rl1, Hmgn2, Rgs4,
Ptprq, Akap12, Tbxa2r, Tgfb2, Adamts3, Plpp1, Npr3, Rrm1, Arsi, Angptl4, Ncapd2, Igfbp4, Kctd12, Tcf19, Adamtsl4, Cftr, Aspn, Ehd2, Angpt1, St8sia2, Cdh17, Col3a1, Six1, Lsp1

Gene set: Tenocytes Targeted Deletion Scleraxis GSE145863 1
Study: GSE145863
